CPC006 PC3 6H-BRD-A31107743-0.09
Homo sapiens, Enrichr library LINCS L1000 Chem Pert

Set type: genes differentially expressed after treatment with a drug or compound
Resource: https://clue.io/

Up-regulated or higher (48):
ACTN2, LSM14A, ATP2C1, NR0B2, SUB1, C5, ACTL8, SRPK3, AKR1C2, SLC30A10, RIMS2, COPS7A, CA14, CDH3, SNAPC3, BCR, GDI2, TGFB2, ADCY2, MNAT1, ASPN, DNMT3L, NQO2, SIKE1, ZNF443,
SRC, NR0B1, HSD17B11, PLSCR2, MVB12B, PLXNA1, SLC22A1, ZNF512B, ADH5, RNASEH2A, SLC29A1, CCL25, TAF4, ZNF132, RETREG2, SPDL1, PLXDC1, RFX1, POP5, FSCN1, FRS3, RPA2, CNTN1

Down-regulated or lower (23):
- AKR1C1 (aldo-keto reductase family 1 member C1)
- ANKRA2 (ankyrin repeat family A member 2)
- APOB (apolipoprotein B)
- ATP2B1 (ATPase plasma membrane Ca2+ transporting 1)
- AZGP1 (alpha-2-glycoprotein 1, zinc-binding)
- CAPNS1 (calpain small subunit 1)
- CD164 (CD164 molecule)
- CD4 (CD4 molecule)
- CGGBP1 (CGG triplet repeat binding protein 1)
- CREB3L1 (cAMP responsive element binding protein 3 like 1)
- DDX27 (DEAD-box helicase 27)
- ERAP1 (endoplasmic reticulum aminopeptidase 1)
- FXYD7 (FXYD domain containing ion transport regulator 7)
- IDH1 (isocitrate dehydrogenase (NADP(+)) 1)
- IFT74 (intraflagellar transport 74)
- LHCGR (luteinizing hormone/choriogonadotropin receptor)
- METTL4 (methyltransferase 4, N6-adenosine)
- NPRL2 (NPR2 like, GATOR1 complex subunit)
- RARB (retinoic acid receptor beta)
- TGFBR2 (transforming growth factor beta receptor 2)
- TSPAN6 (tetraspanin 6)
- USP6NL (USP6 N-terminal like)
- VAT1 (vesicle amine transport 1)
